dexamethasone-5797
Homo sapiens, Harmonizome dataset CMAP Signatures of Differentially Expressed Genes for Small Molecules

Set type: small molecule perturbation
Association: gene-small molecule associations by differential expression of gene following small molecule perturbation
Measurement: gene expression by microarray

Increased expression (98):
- ABO (ABO, alpha 1-3-N-acetylgalactosaminyltransferase and alpha 1-3-galactosyltransferase)
- MOG (myelin oligodendrocyte glycoprotein)
- KRT32 (keratin 32)
- ZFP36L1 (ZFP36 like 1 zinc finger CCCH-type)
- ARNT (aryl hydrocarbon receptor nuclear translocator)
- SCNN1A (sodium channel epithelial 1 subunit alpha)
- SLC22A14 (solute carrier family 22 member 14)
- LLGL1 (LLGL scribble cell polarity complex component 1)
- PTGDS (prostaglandin D2 synthase)
- C3AR1 (complement C3a receptor 1)
- PDE4DIP (phosphodiesterase 4D interacting protein)
- PRR5 (proline rich 5)
- NEB (nebulin)
- MYRF (myelin regulatory factor)
- CCT6B (chaperonin containing TCP1 subunit 6B)
- LAMC2 (laminin subunit gamma 2)
- PFKFB4 (6-phosphofructo-2-kinase/fructose-2,6-biphosphatase 4)
- RPL10 (ribosomal protein L10)
- CEACAM1 (CEA cell adhesion molecule 1)
- NME5 (NME/NM23 family member 5)
- MAPK8IP3 (mitogen-activated protein kinase 8 interacting protein 3)
- NNMT (nicotinamide N-methyltransferase)
- NPPA (natriuretic peptide A)
- SNAI2 (snail family transcriptional repressor 2)
- ATP10A (ATPase phospholipid transporting 10A (putative))
- RPL35A (ribosomal protein L35a)
- ATXN7L1 (ataxin 7 like 1)
- SIT1 (signaling threshold regulating transmembrane adaptor 1)
- RAB33A (RAB33A, member RAS oncogene family)
- PPBP (pro-platelet basic protein)
- TNFRSF11B (TNF receptor superfamily member 11b)
- PLPBP (pyridoxal phosphate binding protein)
- TNIK (TRAF2 and NCK interacting kinase)
- MASP1 (MBL associated serine protease 1)
- PGLYRP1 (peptidoglycan recognition protein 1)
- SPP1 (secreted phosphoprotein 1)
- BAZ2A (bromodomain adjacent to zinc finger domain 2A)
- ING2 (inhibitor of growth family member 2)
- ANXA10 (annexin A10)
- NUP214 (nucleoporin 214)
- MX2 (MX dynamin like GTPase 2)
- PRB3 (proline rich protein BstNI subfamily 3)
- LILRA4 (leukocyte immunoglobulin like receptor A4)
- ACSM3 (acyl-CoA synthetase medium chain family member 3)
- RPL18 (ribosomal protein L18)
- PARP3 (poly(ADP-ribose) polymerase family member 3)
- ZFP36L2 (ZFP36 like 2 zinc finger CCCH-type)
- TBXT (T-box transcription factor T)
- DYNC1LI2 (dynein cytoplasmic 1 light intermediate chain 2)
- TBXA2R (thromboxane A2 receptor)
- ANK2 (ankyrin 2)
- PCYT2 (phosphate cytidylyltransferase 2, ethanolamine)
- DRD2 (dopamine receptor D2)
- N4BP1 (NEDD4 binding protein 1)
- EPM2A (EPM2A glucan phosphatase, laforin)
- GNAO1 (G protein subunit alpha o1)
- MAPRE3 (microtubule associated protein RP/EB family member 3)
- SP110 (SP110 nuclear body protein)
- MMP17 (matrix metallopeptidase 17)
- SRD5A2 (steroid 5 alpha-reductase 2)
- NCAM1 (neural cell adhesion molecule 1)
- ANGPTL4 (angiopoietin like 4)
- PER1 (period circadian regulator 1)
- CDH6 (cadherin 6)
- TAPBP (TAP binding protein)
- DUSP1 (dual specificity phosphatase 1)
- OAS1 (2'-5'-oligoadenylate synthetase 1)
- PLCL2 (phospholipase C like 2)
- CHST2 (carbohydrate sulfotransferase 2)
- WTAP (WT1 associated protein)
- CUX2 (cut like homeobox 2)
- IFITM1 (interferon induced transmembrane protein 1)
- FOSL2 (FOS like 2, AP-1 transcription factor subunit)
- RNF43 (ring finger protein 43)
- HMX1 (H6 family homeobox 1)
- PIP5K1A (phosphatidylinositol-4-phosphate 5-kinase type 1 alpha)
- POU2F2 (POU class 2 homeobox 2)
- PRKCI (protein kinase C iota)
- ACAN (aggrecan)
- SLC1A1 (solute carrier family 1 member 1)
- AGRN (agrin)
- SH3TC1 (SH3 domain and tetratricopeptide repeats 1)
- PLAT (plasminogen activator, tissue type)
- SEMA4D (semaphorin 4D)
- GNG7 (G protein subunit gamma 7)
- DNPH1 (2'-deoxynucleoside 5'-phosphate N-hydrolase 1)
- THPO (thrombopoietin)
- MED25 (mediator complex subunit 25)
- TYMS (thymidylate synthetase)
- CD247 (CD247 molecule)
- STUM (stum, mechanosensory transduction mediator homolog)
- PML (PML nuclear body scaffold)
- IFI6 (interferon alpha inducible protein 6)
- PDE3B (phosphodiesterase 3B)
- ATP9A (ATPase phospholipid transporting 9A)
- BTN3A2 (butyrophilin subfamily 3 member A2)
- MX1 (MX dynamin like GTPase 1)
- CACNA2D2 (calcium voltage-gated channel auxiliary subunit alpha2delta 2)

Decreased expression (100):
ZBTB6, MUM1, PPP1R3C, PREX2, KCNMB4, UGT8, SMARCD3, STAG3L4, DTX2, ZNF492, LOC390998, LINS1, HOXC5, LAX1, CCDC106, DDX31, DENND4A, FAM204A, ARID3A, SCGB2A2, PCDH17, VEZT, LSM14B, POU3F2, GNG4,
SMAD7, PMCH, CYB5R2, NTSR1, LYL1, THRB, R3HCC1L, SLC25A40, CFAP45, MTERF4, CSF1R, LRP2, PHEX, MRM1, TMEM212, ZNF324, ZNF428, OPA3, CDK6, CPED1, KRT9, TNFRSF14, B3GALT4, RNF126P1, SND1-IT1,
APBB3, MCC, TNFSF9, DDN, TPCN1, ZNF41, KIAA0232, MXRA8, FGF23, NUP62CL, C5, RRAGB, SLC46A3, RHOBTB2, LOC100287590, INO80D, PCOTH, DNAL4, TMEM121, ALOX12P2, SCG2, CRY2, SNTG1, IL1B, ST6GALNAC2,
TOM1, H3C8, ERMAP, PRAMEF11, KRT15, LPAR6, RNPEPL1, CTSF, LYPD1, TMC7, FKBP10, TBX19, ZNF862, TOR4A, OR1G1, H1-3, KLRG1, SIRT2, GAN, DYNC1I1, FMOD, H2BC11, PDE12, ART1, PODXL2
